Gene list: JAS07-007
Species: Homo sapiens
Database: Enrichr library LINCS L1000 Chem Pert Consensus Sigs
Set type: genes differentially expressed after treatment with a drug or compound
Resource: https://maayanlab.cloud/sigcom-lincs/#/Download

Up-regulated or higher (245):
SLC38A1 NMD3 PAXIP1 PDGFRA CLTC ANXA3 NRIP1 SLC39A4 TRIB2 IRS2 LIMA1 ARPP19 TGIF1 ARNT2 ACSF2 CHI3L1 ACTN1 EPN2 TRAF5 ALDOB AOPEP RPL10 WSB1 ETNK1 MAGEA12
BCAT1 ADAMTS1 GRIA2 SLC12A5 SMAD3 ARF3 LCN2 REPIN1 APBB2 PPP3CB KRT23 MSLN EIF2AK1 B4GALT5 CHST2 CDR2L EXT1 ITGB4 PPA1 OSR2 TPD52L1 DAZAP2 ENPP2 SLC2A5 PDHX
PCP4 PLXNB2 CFB SPRY2 IPO13 KLK7 HOXB2 RTN2 MRPS7 TFAP2C ASNS S100A9 ITGB5 IFRD2 DLD SLC25A11 TFF1 PRSS23 WASF1 CCNG2 PDZK1IP1 MICALL1 MYOF KLK11 CDK19
CA8 CRABP2 UBL3 LEF1 RAB2A TST IGLL1 HSD11B2 DIP2C HOXB6 CALB1 S100A13 APEH PKM TARBP1 SERPINB4 PCMTD2 TPSB2 SULT1C2 PRUNE2 COL6A1 NMU CTSK MTA1 S100A12
ANXA11 COMP STC2 NIT1 TSC22D1 PTPRG CAMKK2 IFITM2 TIMP1 PEX2 ME3 OSBPL10 VPS28 CBS CHN1 LRRC15 INPP4B ALDH3A2 COLEC12 CA11 TMEM158 PLXNB1 NQO1 ALDH1A3 PILRB
CEMIP DNAJA3 PISD NAMPT GJA1 BASP1 GPNMB CAV2 SMPDL3A ADA PGGHG CD22 TTC3 HOXB7 RNF6 VPS72 PTGIS KLK10 IGFBP2 GAD1 DMXL2 MXRA5 IFITM3 GALNT7 ERBB3
MRPS16 ZNF395 SIN3B SYNGR2 PDLIM4 HAUS4 STK26 WBP2 P4HTM CAPZA2 CDC25B AKAP1 MYRF PCK1 S100A8 ETHE1 ANXA4 COL11A1 CDK5RAP3 BLVRB CCNE1 KLK6 ADAMTS5 MME MUC4
NCAPD2 ZNF365 NOL11 MAMLD1 SPON1 DHX40 OLFM4 PROCR DEPTOR PVALB CLNS1A SOX9 SINHCAF NXN NLGN1 RASGRP1 TBC1D16 CCN3 GPC4 PSD3 PRAME GAS1 CIAO3 GPRC5B ANPEP
MLF2 MAGEA4 ADAM9 NUP85 MAGEA6 AKR1A1 MKNK1 PAK1 KLK8 SLC1A3 SIAH2 FHIT SNX10 BCL2L1 FGGY SLC35E2B TNFAIP2 TNFRSF10B FXYD3 NDP CDK18 VEGFA SUCLA2 MAGEA3 LOXL2
ZMAT3 PLCB1 PRKCH AMOTL2 FLNB NARS2 TOP2A COA3 SHMT2 ALG13 POLR1D SAMD4A HDDC2 EMX2 IL32 CALM3 CRYL1 THBS2 IFITM1 ZIC1

Down-regulated or lower (246):
A2M, ABCA8, ACACB, ACAT2, ADA2, ADGRG6, ADH1B, ADRB2, AGR2, AKR1C1, AKR1C2, AMIGO2, ANKRD11, ANXA5, AOC3, APH1A, AQP3, AREG, ARHGEF6, ARL6IP1, ARPC5L, ASPH, ATP5F1E, ATP8B1, AXL,
BARD1, BCHE, BMP6, BRD2, C3, C4BPA, CACNA2D2, CALML3, CAST, CCL19, CCL5, CD302, CD36, CD52, CD69, CD93, CDH1, CDH2, CDO1, CEACAM5, CFD, CFH, CIAPIN1, CKS2, CLEC3B,
CNMD, COL14A1, COQ8A, CPA3, CPM, CRABP1, CREB3L2, CRELD2, CRIP2, CRK, CRTAC1, CRYBG1, CSRP1, CTSZ, CXADR, CYBA, CYLD, CYP4B1, DACH1, DDX3Y, DEGS1, DLK1, DMD, DNAJA1, DNAJB1,
DSP, DUSP3, DYNLL1, EIF1AY, EIF5A, EMCN, ENG, ENPP1, EPCAM, ERG, FABP4, FBXO11, FBXW12, FCGBP, FGL2, FKBP2, FN1, FRZB, FTH1, G0S2, GLIPR1, GMFG, GNAS, GNG11, GRB14,
GRK5, GUCY1A1, HAUS2, HERC5, HERC6, HGF, HMOX1, HNRNPA0, HNRNPA2B1, HOPX, HSD17B4, HSPA14, HSPA5, HSPA8, IFI16, IFI44L, IFI6, IFIT1, IFNGR1, IK, IKZF1, IL1R1, IL6R, IL6ST, ILKAP,
INSM1, INSR, IRF7, ISG15, ISG20, ITM2A, JCHAIN, JMJD6, KATNA1, KDM5D, KLF2, KLF6, KRT5, LAMA2, LAMP3, LMO2, LPL, LRRFIP1, LSM5, LTB, LYZ, MANF, MAOA, MAP4K4, MAPK13,
MARCKS, MAT2A, METRN, MKNK2, MSH6, MSN, MX1, MYH11, NAAA, NANS, NDNF, NID1, NKX3-1, NT5C2, NUDC, OAS1, OLFM1, PBX3, PCDH9, PCOLCE2, PDIA3, PEG3, PGAP2, PLPP1, PPP1R13B,
PRR11, PTTG1, PUF60, PWWP3A, RBM34, REEP1, RET, RGS1, RGS5, RPS4Y1, RSAD2, SCGB2A2, SDC1, SEC62, SELE, SELPLG, SH3BP4, SKAP2, SLC20A1, SLPI, SMARCA1, SOWAHC, SPAG16, SPARC, SPATS2L,
SPINK2, SPINK5, SPTBN1, SRC, SRGN, SRPX, SRSF3, ST3GAL5, ST6GAL1, STAB1, STAP2, STEAP3, STK10, SULT1A2, SYNE1, TAOK1, TBX3, TCF7, TCP1, TENT5C, TFPI, TGFB1, THBD, THBS4, TLR4,
TMEM47, TNFAIP3, TOR1A, TPRKB, TRIM36, TSPYL5, TUBA4A, TUBB2A, TXNDC15, TXNIP, TYROBP, UCP2, USP13, USP47, WFS1, YIPF5, ZBTB38, ZNF160, ZNF611, ZNF721, ZW10
